LY-294002-1180
Homo sapiens, Harmonizome dataset CMAP Signatures of Differentially Expressed Genes for Small Molecules

Set type: small molecule perturbation
Association: gene-small molecule associations by differential expression of gene following small molecule perturbation
Measurement: gene expression by microarray

Increased expression (100):
ABHD2 ACACB ALDH6A1 APAF1 APOLD1 ASPSCR1 ATP9B ATRX BACE1 BAZ1B BCKDHB BIN3 BTG2 CCDC170 CCL20 CCSER2 CCT8 CD59 CD86 CLCA1 CNNM2 CREM CSF2RA CUX1 CYP2E1
DCUN1D4 DDAH2 DNAJA4 DNAL4 EGR3 EIF4G2 EPHX1 F11R GLRX GLS H2AC11 H2AC6 H2BC8 IL6ST ING1 ING4 INTS5 IQCC KDM4C KLHL24 KRCC1 KRT81 LAIR2 LILRB3 LMF2
LOC642236 MAP2K3 MAP2K6 MED20 MLLT10 MMP14 MTMR12 N4BP2L2 NAA80 NCOA1 NCOA3 NPM3 NR4A2 NR4A3 PAOX PARD3 PBXIP1 PCGF2 PDE4B PGP PIP5K1A PLK3 PLK4 PPIL2 PREX2
PWAR5 RASGRP2 RTL8C SCAI SGPL1 SGSM3 SIGLEC9 SLC11A1 SLC8B1 SRD5A1 STAT2 STS STX5 TAF9B TFDP2 TGFBR2 THBS1 TINF2 TMEM184C TSC22D3 VPS13A XAB2 ZC3H7B ZCCHC24 ZNF250

Decreased expression (100):
RSAD1, QTRT1, CTSG, AURKB, SLC5A6, PYCR1, MRPL4, ARFGAP1, SPRYD7, FOXN2, BATF3, CCDC86, ITGAL, ZNF529, FCGR2B, DKK2, CTNNBL1, PPARG, ATG16L1, CHAC1, FYCO1, SLC39A14, KCNK5, ITGAX, FMNL1,
SLC19A2, FBXL7, RGS13, YTHDF1, SFXN1, AHCTF1, CLDN15, PRTN3, RNF31, TM7SF3, TERT, PELP1, ENTR1, DENND2D, RETSAT, PITPNC1, USP5, PIEZO1, MAFB, ZNF212, DFFB, INHBE, MILR1, MDN1, CBX4,
UPB1, VANGL1, COA4, PPDPF, CRIP1, CAPN15, ADAMTS1, TRIM9, F3, GTPBP6, ZSCAN5A, NSUN3, ESF1, TPRA1, MID1IP1, PRMT1, SND1-IT1, CGREF1, MRM1, PLEKHM2, CIAO3, SLC25A22, RAD54L2, TMEM209, NME6,
MICAL1, PCOLCE2, HSPBP1, PRAF2, PUS7, C2CD2, MREG, DHRS9, ANKRD55, ARMC7, TEDC2, ACTR5, FCGR1A, SEC31B, ZNF675, NRGN, REEP4, SKIC2, SREK1IP1, FIS1, ERN2, ERCC2, MOGS, GOLGA3, TRDMT1
